Set: A431 Expressing Arid1A-Targeting Shrnas GSE131132 1
Species: Homo sapiens
Database: Enrichr library RNAseq Automatic GEO Signatures Human
Study: GSE131132
Set type: genes differentially expressed between conditions of a GEO RNA-seq study

Up-regulated or higher (250):
AASDHPPT, ABCC9, ABHD3, ABHD4, ABTB1, AC005336.4, AC068533.7, AC114812.10, ADM2, ADSS1, AHNAK2, AKR1B10, AKR1C1, AKR1C2, AKR1C3, AL589743.1, AMIGO2, ANXA4, AOPEP, AP000769.1, APOL1, ARHGEF12, ARID1A, ARL8B, ARRDC3,
ASAH1, ASNS, ASNSP1, ATF3, ATG2B, ATP6V1B2, ATP9A, ATXN1, BBC3, BCL2L11, BECN1, BEST1, BICDL2, BMF, BSDC1, BTG1, CA11, CABYR, CALCOCO1, CARS1, CASK, CASTOR3P, CASZ1, CBS, CCDC33,
CCNDBP1, CDKN1A, CDKN2B, CELSR3, CES1, CHAC1, CHMP1B, CLU, COQ8B, CREBRF, CYP4F11, CYP4F3, DCAF6, DDIT3, DDIT4, DNAJB2, DNAL4, DSG3, DSP, EAF1, EEF1A2, EEIG1, EFR3A, ENTPD3, EPHX1,
EPS8, ERRFI1, ERV3-1, F11R, FADS3, FAM110C, FAM47E, FBXL20, FBXW10B, FECH, FTH1, FTL, GABARAPL1, GABRE, GAREM1, GDF15, GLI4, GPT2, GTPBP2, HBP1, HDAC11, HDAC5, HEG1, HID1, HKDC1,
HMG20A, HMOX1, HS6ST3, ICA1, IDH1, IDUA, IGF1R, IGFL1P1, IKBKB, IL17RC, ING4, IQCE, ISG15, ITPKC, JAK1, JMY, JUNB, KATNIP, KCTD11, KDM4B, KDM6B, KDM7A, KIAA0319, KLC4, KLF9,
KLHDC7B, KLHL24, KRT16, LAGE3, LCN2, LRP1B, MAP1B, MAP1LC3B, MAP2, ME1, MEGF9, MEIS3, METTL23, MIB1, MRNIP, MSMO1, MTHFR, MVP, MXD4, MYO5A, NBR1, NDRG1, NEBL, NIPAL3, NPEPL1,
NQO1, NRBP1, OSBPL7, OSGIN1, PABPC1L, PAPLN, PBXIP1, PDCD4, PLEKHM3, PNLIPRP3, PNRC1, POLD4, PPP2R2B, PSAP, PSAT1, PTGR1, PTHLH, PUS10, RABGAP1, RABL2B, RAP1GAP, RBCK1, RETREG1, RFX5, RNF14,
RNF44, RP11-443P15.2, S100A14, S100P, SAMD9, SDSL, SEL1L3, SEZ6L2, SHFL, SLC35F5, SLC6A9, SLC7A11, SLC9A3, SLFN5, SMARCC1, SMIM14, SOX4, SPDYE2, SQSTM1, SRXN1, STAG3, STAU1, STC2, STON2, STRA6,
SULT1A4, SYBU, TADA3, TCP11L2, TDP2, TECPR1, TGIF1, THBS3, TIPARP, TLCD2, TM7SF2, TMEM87B, TMEM8B, TOM1, TP53INP1, TP53INP2, TRAK1, TREML3P, TRIB3, TRIM16, TRIM16L, TSC22D3, TSPAN31, TSPAN7, TSPYL1,
TTLL1, TXNRD1, UBE2H, UBR1, UGDH, UGT1A6, ULK1, USP20, UST, VMP1, VPS13C, WARS1, WIPI1, YIPF4, YPEL2, YPEL5, ZBTB22, ZCWPW1, ZER1, ZFYVE1, ZG16B, ZMAT3, ZNF160, ZNF516, ZSCAN31

Down-regulated or lower (249):
SLC8A1, LMNB2, LCP1, NSD2, PHLDA1, CIT, CRIM1, HAS2, NEK2, EME1, GINS1, DUSP4, NID1, RHOBTB2, TOP2A, KNSTRN, SSRP1, LHFPL6, POLE3, B4GALT4, COLGALT1, CEACAM1, BCAR3, PTX3, INCENP,
E2F7, PRC1, DIAPH3, ASF1B, E2F8, CCNA2, CCN1, MATN3, THSD4, RACGAP1, LPXN, PTTG1, TSPAN1, TMEM97, CENPF, MCM10, UAP1, EMP1, HMGA2, CARD11, TNS4, AIF1L, GALNT10, ROR1, GPC4,
IFFO2, HJURP, LMNB1, WDR62, MT2A, BIRC5, CXCL1, ITPK1, KIF20A, TIMP3, CCNF, AFAP1L1, SIRPA, YWHAH, MPZL2, SEMA3A, NCEH1, NT5E, CAPN2, MYADM, TCN1, PTGER4, ITGBL1, PTMA, RAC2,
ZNF488, FRMD4A, ANP32B, ANXA3, RBPMS2, KIF18B, ADRB2, COTL1, CDC6, CCNJL, SPRY1, KCTD1, NUSAP1, CDKN3, SFXN1, CHAF1A, NDC1, SACK1D, MYBL2, GPSM3, BCL2, CEACAM5, KRT4, IGFBP4, ETS1,
CHSY3, DPYSL3, HS3ST1, MASTL, CDC25A, ANKRD33B, CAPRIN2, CENPN, C1QTNF6, RPS6KA4, KIF22, ST3GAL2, RHPN2, BUB1, FXYD5, KIFC1, PLAU, STEAP1, NCAPH, TUBB, RAD51, TPX2, PADI3, CAV1, MICAL2,
ACTL8, PLK1, ARL4C, EPHA2, TM4SF1, THBS1, DNMT1, KPNA2, CCNB2, ARSJ, NECTIN2, CACNG4, HIP1, KIF2C, FRMD5, PRR11, MKI67, TACC3, BTG3, NUAK1, IL1RAP, CCBE1, RANBP1, ARHGDIB, TRIP13,
KIF23, IGF2, SEPTIN11, CENPA, TGM2, PSRC1, SHCBP1, ADRA1B, FBXO27, TMPO, UBE2C, FST, LDHA, WNT7A, GPRC5B, EXO1, CHTF18, DTL, ELAVL2, VGLL1, LPAR1, ECT2, GTSE1, NCAPD3, PKP2,
FOXM1, FSTL1, ERVMER34-1, KIRREL1, FLI1, DLGAP5, PARP2, IQGAP3, ZBTB2, HIVEP3, POLQ, NTN1, FEN1, SOX7, FN1, CDC25B, CDCA8, EBNA1BP2, CDCA2, CCNB1, UPK1B, CXCL8, ZWINT, SERPINB2, DBNDD2,
PCLAF, LRIG3, TCOF1, HSPA8, NETO2, FZD5, SPAG5, DDN, EPN3, RRM2, ABCA13, GALNT5, BUB1B, SLCO4A1, ADAM19, CDCA3, PODXL, KIF4A, KIAA1549L, ESPL1, FANCI, LGALS1, VIM, CDCA5, LAMC2,
GALNT14, FGFR1, SEMA7A, DEPDC1B, UHRF1, TUBA1B, AURKB, MARCHF4, NFE2L3, HAS3, ITPRIPL1, POGLUT3, FABP4, CD59, MTHFD1, TYMS, SLC7A2, HASPIN, ERLIN1, CTPS1, HMGB2, NRG1, ARHGAP11A, CDC45
